Organism: Homo sapiens
Source: Harmonizome dataset LINCS L1000 CMAP Signatures of Differentially Expressed Genes for Small Molecules
Set type: small molecule perturbation
Association: gene-small molecule associations by differential expression of gene following small molecule perturbation
Measurement: gene expression by L1000 assay

Increased expression (101):
SLC38A2, DDIT3, NPIPB3, MLPH, TBX3, AKR1C2, DPP4, CLEC2B, PIK3CA, PLIN2, ARG2, P2RX4, CCL5, RNF128, JAG1, PRUNE2, HSPA13, XBP1, DHRS7, PEG3, CTNND1, CDKN1A, SCUBE2, AARS1, SLC38A1,
EDEM1, COLEC12, N4BP2L2, GREM1, S100P, HERPUD1, EEF1A2, SNAI2, PCK2, HMOX1, SLC2A10, MANF, TPP1, SLC7A11, DNAJC12, IL1B, PLA2G4A, ASPH, TRIB3, VEGFA, SLC6A8, KDELR3, XIST, ARNT2, IGLL3P,
GULP1, DNAJB9, ATF3, MAFF, BEX4, AZGP1, FTH1, 1060P11.3, MEST, MME, ATF4, NQO1, CD38, SH3BGRL, ANG, NDRG1, RFNG, GUSBP3, GLRX, JCHAIN, ITGA3, ACOT13, TIPARP, RPS6KA2, NR4A3,
KYNU, ZNF331, LPAR6, MEIS2, SQSTM1, RNASE4, IGFBP3, LPXN, GFPT1, IGHM, ABCB6, NUCB2, CD44, GSDMB, NR4A2, TXNRD1, CHI3L1, ASNS, SEZ6L2, P4HA2, NT5E, PPIB, P4HB, CRABP2, PYCR1,
LY96

Decreased expression (47):
ABAT ANXA3 AURKA BCLAF1 CALB1 CCNA2 CD24 CDC42 CENPF CLTB COL4A1 COL4A2 CTSC CTSV CXCL14 DCK DEFB1 DKK1 EPB41L2 FABP5 FKBP5 FOLR1 GPATCH8 HMGN3 HSPA1A
KIF20A LPL MACROH2A1 MECOM NR2F2 PODXL PTMA QDPR S100A10 S100A2 SEPTIN7 SKP1 SKP2 SLPI SRSF2 STAT3 STMN1 SYNCRIP TACC3 TMPO TPM1 USP7

Gene list: BRD-K20755323_-666_A375_24.0_h_40.0_um
